Set: CPC013 HT29 6H-BRD-K15592317-10.0
Species: Homo sapiens
Database: Enrichr library LINCS L1000 Chem Pert
Set type: genes differentially expressed after treatment with a drug or compound
Resource: https://clue.io/

Up-regulated or higher (25):
ADH5, AGK, ASRGL1, BTBD2, C2CD5, CASKIN2, CBLL1, CCKAR, CCL25, CDH3, CDHR1, CLN3, CRYGB, CRYGC, DNAH9, HLA-DRA, HSD17B11, MAIP1, NAV2, RBM15B, RRP8, SCAF4, SNCA, STX1A, TRIM13

Down-regulated or lower (8):
MOG, ADI1, P2RY13, EHMT1, SH3BP5, CCL5, EML3, CENPC
